Organism: Homo sapiens
Source: Enrichr library LINCS L1000 Chem Pert Consensus Sigs
Set type: genes differentially expressed after treatment with a drug or compound
Resource: https://maayanlab.cloud/sigcom-lincs/#/Download

Up-regulated or higher (244):
IGFBP5, GATA2, ZNF638, KIF20A, NES, KYNU, SSBP2, NBPF10, PLEKHJ1, ANKRD10, MAN2A1, FOS, TBC1D9, AKT1, TESC, SOX11, DYRK3, CXCL9, CES1, MCOLN1, PCNA, SLC2A10, VOPP1, SNRPB, BTBD3,
TIMP3, IDH3B, PIPOX, LANCL2, A2M, STATH, NCOR2, DHRS2, TRHDE, CRH, NEMP1, RBPMS, RAP2A, FMO3, OBSL1, TACSTD2, UBAC1, KIF14, RARRES1, TNIP1, DDX21, G0S2, NFATC4, ATP6V0A4, MMP19,
APOM, SLC24A3, TIAM1, NCOA3, ST3GAL1, PDGFC, PCID2, CLSTN2, IER2, CHST15, DVL3, CD82, ARHGAP32, TNS1, YME1L1, SOWAHC, FOXO1, RBP4, C7, OSBPL2, PLA2G5, HNMT, NFE2L1, ALDH6A1, CRISP3,
SCGB2A2, CNN1, SLC26A2, TRAF5, ADGRE5, HDC, IDO1, TBL1X, FRY, ALB, PID1, COPS5, EYA2, DES, RELB, ARMCX2, HP, KMO, RRAD, DPM1, PITX1, ANPEP, SLC43A3, FUCA1, HSPB7,
MEIS1, HSPA8, ALDH2, NSFL1C, TPD52L2, DAPK1, TBC1D4, BID, FHOD3, PDZK1, COL4A2, UBE2G2, CPB1, DMD, TEX261, IVNS1ABP, PAPSS1, CHMP4A, RPL10, KLHL41, HTRA2, MSMB, RNF24, HERPUD1, APBB2,
PAH, FGFR4, ABCC5, CCN2, DYNLL1, CLC, SLC25A1, CA12, SNAI2, ITGA7, HDAC5, FNBP1, PAF1, OXA1L, CYB5R1, TSPAN5, WAC, RFTN1, PPIF, CYP1A1, RAPGEF2, SDC2, PTTG1IP, ISCU, CYP1B1,
MPHOSPH8, OAT, SIVA1, MARCKS, GAB2, SERTAD3, SEC62, PDLIM5, ATF4, RAMP1, AHSG, PTGES, EGR1, AKR1C2, SON, DHTKD1, SLC22A1, HLA-B, SMYD2, TRIM44, ZCCHC14, DNAJA3, HNRNPH3, FBXO3, APIP,
CDKN2C, ZMAT3, SERPINA5, PXDN, DONSON, IMPA2, IL17B, CYP27A1, IARS2, ACTA1, STAT1, MCF2L, CD59, HPD, DSP, MYH3, CHST3, MPP1, CLDN10, DLD, CD40, PDHX, INHBA, OXTR, RRS1,
CAMKK2, TMEM131L, ACTC1, CRIP1, ACAD8, VCAM1, EIF4H, KRT14, YWHAB, FOXN3, CHST7, MGLL, PRG2, RBP1, TNNI2, SMTN, RASGRP3, PDPK1, DPP8, SS18L1, MSRB1, PAAF1, PANK2, EGF, SIRT3,
CYP7A1, CLNS1A, SNX11, PURA, CD83, S100A2, GATA6, ZNF586, LIMCH1, PPARG, FGG, CTR9, ENPP1, TM2D3, KRT5, MYH10, ZBED5, CBX7, DMPK

Down-regulated or lower (247):
ADGRF5 AGR2 AHR AKAP12 ANXA1 ANXA2 ANXA3 ARPC4 ATP11B ATP5F1D ATP8A1 AZU1 BEX1 BHLHE41 BLNK BSCL2 BSG BSPRY BTG3 C2CD5 CACNA2D2 CASP1 CASP7 CCN3 CCNB2
CCNF CD302 CD320 CD38 CD69 CD99 CDC20 CDC42 CDC42SE1 CFAP69 CHRDL1 CLDN3 CLU COL4A3 COL4A5 CPE CRABP1 CSGALNACT1 CST3 CTNNB1 CX3CR1 CXADR CYCS DAZAP2 DDX60
DHRS7 DPP4 DPYD EEF1A2 EFHC1 EIF5A ELANE ELOVL5 EMP1 ESRP1 ETNK1 EZR F12 F13A1 F2R F2RL1 FAR2 FASN FBN2 FCGBP FKBP5 FRMD4B GAL GALC GALNT3
GCNT3 GJA1 GLIPR1 GNG12 GNLY GNPTAB GOLGA8H GPA33 GPATCH8 GPM6B GPRC5A GRB7 GRIA2 GUCY1A1 GULP1 HACD3 HERC6 HIGD1A HLA-DMA HLA-DMB HMGA1 HMGCS1 HNRNPH1 HOPX HOXA10
HOXB7 HSD17B11 HSPA2 IFI16 IFI35 IFI44 IFI6 IFIT1 IFIT2 IFITM1 IFITM3 IFT57 IGF2BP3 IL18 INPP4B IQGAP2 ISG15 ITM2C ITPR3 JCHAIN JPT1 JUND KDM3A KLHL2 KLK10
KLK11 KRT8 LAMP2 LAMP5 LGALS4 LSM2 LYST MAF MALL MAOA MCTP1 METRN MKNK2 MLF1 MLLT11 MME MS4A6A MT1E MT1F MYOF MZT2A NAMPT NDRG1 NEBL NEDD9
NETO2 NOL3 NPTX2 NR2F1 NTRK2 NUTF2 OAS1 OAS2 OASL P4HTM PARP8 PCSK1N PDE4D PFKFB3 PFKL PFKP PFN1 PGC PHLDA2 PIGK PLCB1 PLEKHA5 PLEKHM1 PLK1 PLP1
PLS3 PLSCR4 PLVAP PNKP PON2 PRAME PRKACB PROCR PRPF4 PRR13 PRR15L PRSS8 PRUNE2 PTGER4 PTP4A1 PTPRM PTPRZ1 PYCARD QPCT RAB38 RCAN2 RIPOR2 RNASE1 RNASET2 RNF128
RNF144A RNF167 RTN1 S100A11 SCG2 SECTM1 SINHCAF SLC12A2 SLC16A1 SLC2A5 SORD SP110 SPARC SPATS2L SPOCK1 SPON2 SST SSX2IP ST6GALNAC2 STEAP1 STK39 SUPV3L1 SYT1 TCIM TECR
TENM1 TFPI2 TLR4 TMC5 TMED3 TNIK TPM4 TRIM14 TRIM68 TUBA4A TWF1 TWIST1 TXNIP TYR TYRP1 UCHL1 UPP1 VDAC1 VIM VSIG4 VWF ZNF589

Set: Levomenthol
